Gene list: LJP006 HA1E 24H-PHA-793887-0.37
Species: Homo sapiens
Database: Enrichr library LINCS L1000 Chem Pert
Set type: genes differentially expressed after treatment with a drug or compound
Resource: https://clue.io/

Up-regulated or higher (67):
- ABLIM1 (actin binding LIM protein 1)
- AKR1B10 (aldo-keto reductase family 1 member B10)
- ANKRD10 (ankyrin repeat domain 10)
- ANXA1 (annexin A1)
- ANXA2 (annexin A2)
- BLNK (B cell linker)
- CD55 (CD55 molecule (Cromer blood group))
- CDKN1A (cyclin dependent kinase inhibitor 1A)
- CEACAM1 (CEA cell adhesion molecule 1)
- CEBPD (CCAAT enhancer binding protein delta)
- CHI3L1 (chitinase 3 like 1)
- CLIC5 (CLIC family member 5)
- COL3A1 (collagen type III alpha 1 chain)
- CPT1A (carnitine palmitoyltransferase 1A)
- EPS8 (EGFR pathway substrate 8, signaling adaptor)
- FZD6 (frizzled class receptor 6)
- GOLM1 (golgi membrane protein 1)
- GPRC5A (G protein-coupled receptor class C group 5 member A)
- GSN (gelsolin)
- H1-2 (H1.2 linker histone, cluster member)
- H2AC14 (H2A clustered histone 14)
- H2AC6 (H2A clustered histone 6)
- H2AC8 (H2A clustered histone 8)
- H2BC10 (H2B clustered histone 10)
- H2BC12 (H2B clustered histone 12)
- H2BC12L (H2B clustered histone 12 like)
- H2BC21 (H2B clustered histone 21)
- H2BC4 (H2B clustered histone 4)
- H2BC5 (H2B clustered histone 5)
- H2BC6 (H2B clustered histone 6)
- H2BC7 (H2B clustered histone 7)
- H2BC8 (H2B clustered histone 8)
- H2BC9 (H2B clustered histone 9)
- H3C10 (H3 clustered histone 10)
- H4C8 (H4 clustered histone 8)
- HPGD (15-hydroxyprostaglandin dehydrogenase)
- HSPA1A (heat shock protein family A (Hsp70) member 1A)
- ID3 (inhibitor of DNA binding 3)
- KCNJ2 (potassium inwardly rectifying channel subfamily J member 2)
- KCNN4 (potassium calcium-activated channel subfamily N member 4)
- KLK10 (kallikrein related peptidase 10)
- MALL (mal, T cell differentiation protein like)
- MCAM (melanoma cell adhesion molecule)
- MPZL2 (myelin protein zero like 2)
- MTUS1 (microtubule associated scaffold protein 1)
- NEBL (nebulette)
- NMU (neuromedin U)
- OXTR (oxytocin receptor)
- PEG10 (paternally expressed 10)
- PEG3 (paternally expressed 3)
- PI3 (peptidase inhibitor 3)
- PKP2 (plakophilin 2)
- PTCH1 (patched 1)
- S100A7 (S100 calcium binding protein A7)
- S100A8 (S100 calcium binding protein A8)
- S100A9 (S100 calcium binding protein A9)
- SAT1 (spermidine/spermine N1-acetyltransferase 1)
- SCNN1A (sodium channel epithelial 1 subunit alpha)
- SERPINB5 (serpin family B member 5)
- SERPINE2 (serpin family E member 2)
- SLC25A4 (solute carrier family 25 member 4)
- SLC26A3 (solute carrier family 26 member 3)
- SLPI (secretory leukocyte peptidase inhibitor)
- STOM (stomatin)
- TP53I3 (tumor protein p53 inducible protein 3)
- TPD52 (tumor protein D52)
- ZFP36 (ZFP36 zinc finger CCCH-type)

Down-regulated or lower (45):
CD99 MMP9 PTP4A2 CYTH1 TNIP1 MAFB CST4 RNASE1 CCL2 TNFAIP6 HMGCR CRYM ENO1 RHOBTB3 INSIG1 JUN PYCR1 SUMO3 IL7R VCAN KRT19 MAL HMGCS1 ANXA6 CILP
CFLAR EGR1 BEX1 F5 CCR7 MOK LMCD1 GUCY1A1 FST MFAP5 VCAM1 SLC16A7 PHLDA1 DPT PLAU HES1 QPRT NAV3 INHBA TCN1
